LJP006 SKBR3 3H-Y-39983-10
Homo sapiens, Enrichr library LINCS L1000 Chem Pert

Set type: genes differentially expressed after treatment with a drug or compound
Resource: https://clue.io/

Up-regulated or higher (52):
- ACKR3 (atypical chemokine receptor 3)
- ADORA2B (adenosine A2b receptor)
- AREG (amphiregulin)
- BID (BH3 interacting domain death agonist)
- CA2 (carbonic anhydrase 2)
- CCL20 (C-C motif chemokine ligand 20)
- CDC42 (cell division cycle 42)
- CFB (complement factor B)
- CTSK (cathepsin K)
- CXCL1 (C-X-C motif chemokine ligand 1)
- CXCL3 (C-X-C motif chemokine ligand 3)
- CXCL8 (C-X-C motif chemokine ligand 8)
- DHCR24 (24-dehydrocholesterol reductase)
- DNAJC12 (DnaJ heat shock protein family (Hsp40) member C12)
- DUSP4 (dual specificity phosphatase 4)
- EIF5A (eukaryotic translation initiation factor 5A)
- EMP3 (epithelial membrane protein 3 (MAM blood group))
- EPHB2 (EPH receptor B2)
- EREG (epiregulin)
- GFOD1 (Gfo/Idh/MocA-like oxidoreductase domain containing 1)
- GGH (gamma-glutamyl hydrolase)
- GNA15 (G protein subunit alpha 15)
- GPC4 (glypican 4)
- GSTM3 (glutathione S-transferase mu 3)
- ISG15 (ISG15 ubiquitin like modifier)
- LAPTM4B (lysosomal protein transmembrane 4 beta)
- LOXL2 (lysyl oxidase like 2)
- MAGEA3 (MAGE family member A3)
- MAGEA6 (MAGE family member A6)
- MAP3K8 (mitogen-activated protein kinase kinase kinase 8)
- NRIP1 (nuclear receptor interacting protein 1)
- PER1 (period circadian regulator 1)
- PGK1 (phosphoglycerate kinase 1)
- PI3 (peptidase inhibitor 3)
- PLAT (plasminogen activator, tissue type)
- PPP1CB (protein phosphatase 1 catalytic subunit beta)
- RGCC (regulator of cell cycle)
- SAMSN1 (SAM domain, SH3 domain and nuclear localization signals 1)
- SATB2 (SATB homeobox 2)
- SDC3 (syndecan 3)
- SIK1 (salt inducible kinase 1)
- TIMP3 (TIMP metallopeptidase inhibitor 3)
- TIPARP (TCDD inducible poly(ADP-ribose) polymerase)
- TMEM14B (transmembrane protein 14B)
- TMEM158 (transmembrane protein 158)
- TMEM45A (transmembrane protein 45A)
- TRAF5 (TNF receptor associated factor 5)
- TUBB2A (tubulin beta 2A class IIa)
- UGT2B17 (UDP glucuronosyltransferase family 2 member B17)
- UROD (uroporphyrinogen decarboxylase)
- VIM (vimentin)
- YWHAZ (tyrosine 3-monooxygenase/tryptophan 5-monooxygenase activation protein zeta)

Down-regulated or lower (89):
- FAR2 (fatty acyl-CoA reductase 2)
- NET1 (neuroepithelial cell transforming 1)
- CLEC11A (C-type lectin domain containing 11A)
- AUTS2 (activator of transcription and developmental regulator AUTS2)
- SNX11 (sorting nexin 11)
- SEPHS1 (selenophosphate synthetase 1)
- SATB1 (SATB homeobox 1)
- MPO (myeloperoxidase)
- ID2 (inhibitor of DNA binding 2)
- IGFBP5 (insulin like growth factor binding protein 5)
- CRIP1 (cysteine rich protein 1)
- NRN1 (neuritin 1)
- SPINT2 (serine peptidase inhibitor, Kunitz type 2)
- IGFBP6 (insulin like growth factor binding protein 6)
- CBR3 (carbonyl reductase 3)
- ASF1A (anti-silencing function 1A histone chaperone)
- TACSTD2 (tumor associated calcium signal transducer 2)
- PPFIBP2 (PPFIB scaffold protein 2)
- KRT15 (keratin 15)
- CHRDL1 (chordin like 1)
- TARP (TCR gamma alternate reading frame protein)
- AURKA (aurora kinase A)
- C7 (complement C7)
- RPP38 (ribonuclease P/MRP subunit p38)
- CCNF (cyclin F)
- IGF1R (insulin like growth factor 1 receptor)
- AZGP1 (alpha-2-glycoprotein 1, zinc-binding)
- HOXC6 (homeobox C6)
- DEFB1 (defensin beta 1)
- RBPMS (RNA binding protein, mRNA processing factor)
- CRYAB (crystallin alpha B)
- FAS (Fas cell surface death receptor)
- VLDLR (very low density lipoprotein receptor)
- CLDN4 (claudin 4)
- SCGB2A1 (secretoglobin family 2A member 1)
- CCND2 (cyclin D2)
- HERPUD1 (homocysteine inducible ER protein with ubiquitin like domain 1)
- KRT23 (keratin 23)
- USP13 (ubiquitin specific peptidase 13)
- CLDN7 (claudin 7)
- AKAP7 (A-kinase anchoring protein 7)
- ALDH1A1 (aldehyde dehydrogenase 1 family member A1)
- BAMBI (BMP and activin membrane bound inhibitor)
- GREB1 (growth regulating estrogen receptor binding 1)
- CD200 (CD200 molecule)
- CDKN1B (cyclin dependent kinase inhibitor 1B)
- MAT2A (methionine adenosyltransferase 2A)
- ADGRG2 (adhesion G protein-coupled receptor G2)
- RARRES1 (retinoic acid receptor responder 1)
- RAB31 (RAB31, member RAS oncogene family)
- PEBP1 (phosphatidylethanolamine binding protein 1)
- TCF4 (transcription factor 4)
- PROM1 (prominin 1)
- TEK (TEK receptor tyrosine kinase)
- COX7A1 (cytochrome c oxidase subunit 7A1)
- NLRP2 (NLR family pyrin domain containing 2)
- CADM1 (cell adhesion molecule 1)
- ANXA1 (annexin A1)
- ZYX (zyxin)
- HSPB8 (heat shock protein family B (small) member 8)
- TFAP2C (transcription factor AP-2 gamma)
- SCGB2A2 (secretoglobin family 2A member 2)
- TGIF1 (TGFB induced factor homeobox 1)
- SH3YL1 (SH3 and SYLF domain containing 1)
- IER2 (immediate early response 2)
- DHRS2 (dehydrogenase/reductase 2)
- KLK11 (kallikrein related peptidase 11)
- ELF3 (E74 like ETS transcription factor 3)
- PLPP1 (phospholipid phosphatase 1)
- RGS4 (regulator of G protein signaling 4)
- STATH (statherin)
- CCNA2 (cyclin A2)
- AMOTL2 (angiomotin like 2)
- COL14A1 (collagen type XIV alpha 1 chain)
- SLC2A3 (solute carrier family 2 member 3)
- CCL2 (C-C motif chemokine ligand 2)
- CLU (clusterin)
- SLC3A1 (solute carrier family 3 member 1)
- SOX4 (SRY-box transcription factor 4)
- CDC25B (cell division cycle 25B)
- ADM (adrenomedullin)
- TPD52L1 (TPD52 like 1)
- CSTA (cystatin A)
- STAR (steroidogenic acute regulatory protein)
- COBL (cordon-bleu WH2 repeat protein)
- OLFML3 (olfactomedin like 3)
- PLK1 (polo like kinase 1)
- SORBS2 (sorbin and SH3 domain containing 2)
- DLK1 (delta like non-canonical Notch ligand 1)
